Organism: Homo sapiens
Source: Harmonizome dataset LINCS L1000 CMAP Signatures of Differentially Expressed Genes for Small Molecules
Set type: small molecule perturbation
Association: gene-small molecule associations by differential expression of gene following small molecule perturbation
Measurement: gene expression by L1000 assay

Increased expression (125):
- 1060P11.3
- AHNAK2 (AHNAK nucleoprotein 2)
- ANK2 (ankyrin 2)
- ANXA4 (annexin A4)
- ATF4 (activating transcription factor 4)
- C6orf62 (chromosome 6 open reading frame 62)
- CAMK2N1 (calcium/calmodulin dependent protein kinase II inhibitor 1)
- CAMLG (calcium modulating ligand)
- CAPN3 (calpain 3)
- CARMIL1 (capping protein regulator and myosin 1 linker 1)
- CASP1 (caspase 1)
- CCL8 (C-C motif chemokine ligand 8)
- CCN2 (cellular communication network factor 2)
- CCN5 (cellular communication network factor 5)
- CCNB1IP1 (cyclin B1 interacting protein 1)
- CD55 (CD55 molecule (Cromer blood group))
- CDH17 (cadherin 17)
- CDK5RAP3 (CDK5 regulatory subunit associated protein 3)
- CEBPB (CCAAT enhancer binding protein beta)
- CELF2 (CUGBP Elav-like family member 2)
- COL14A1 (collagen type XIV alpha 1 chain)
- COL16A1 (collagen type XVI alpha 1 chain)
- COL8A2 (collagen type VIII alpha 2 chain)
- COMP (cartilage oligomeric matrix protein)
- CSGALNACT1 (chondroitin sulfate N-acetylgalactosaminyltransferase 1)
- CSNK2A2 (casein kinase 2 alpha 2)
- CTSK (cathepsin K)
- CXCL3 (C-X-C motif chemokine ligand 3)
- DDX60 (DExD/H-box helicase 60)
- DPEP1 (dipeptidase 1)
- EIF2D (eukaryotic translation initiation factor 2D)
- EIF3G (eukaryotic translation initiation factor 3 subunit G)
- EIF3M (eukaryotic translation initiation factor 3 subunit M)
- EIF4B (eukaryotic translation initiation factor 4B)
- EMP1 (epithelial membrane protein 1)
- ERAP2 (endoplasmic reticulum aminopeptidase 2)
- ETS2 (ETS proto-oncogene 2, transcription factor)
- GAB2 (GRB2 associated binding protein 2)
- GATAD1 (GATA zinc finger domain containing 1)
- GDF15 (growth differentiation factor 15)
- GREM1 (gremlin 1, DAN family BMP antagonist)
- GSE1 (Gse1 coiled-coil protein)
- HEBP1 (heme binding protein 1)
- HERC6 (HECT and RLD domain containing E3 ubiquitin protein ligase family member 6)
- HMGA2 (high mobility group AT-hook 2)
- HSD17B11 (hydroxysteroid 17-beta dehydrogenase 11)
- IFI44 (interferon induced protein 44)
- IFI44L (interferon induced protein 44 like)
- IFI6 (interferon alpha inducible protein 6)
- IFIT3 (interferon induced protein with tetratricopeptide repeats 3)
- IGBP1 (immunoglobulin binding protein 1)
- IGF2R (insulin like growth factor 2 receptor)
- IMPDH2 (inosine monophosphate dehydrogenase 2)
- INHBA (inhibin subunit beta A)
- IPO7 (importin 7)
- IRF7 (interferon regulatory factor 7)
- IRS2 (insulin receptor substrate 2)
- ISG20 (interferon stimulated exonuclease gene 20)
- ITPR3 (inositol 1,4,5-trisphosphate receptor type 3)
- KARS1 (lysyl-tRNA synthetase 1)
- KLF5 (KLF transcription factor 5)
- KYNU (kynureninase)
- LEF1 (lymphoid enhancer binding factor 1)
- LETMD1 (LETM1 domain containing 1)
- LGALS9 (galectin 9)
- LGR5 (leucine rich repeat containing G protein-coupled receptor 5)
- LONP2 (lon peptidase 2, peroxisomal)
- MAFF (MAF bZIP transcription factor F)
- MAGEA3 (MAGE family member A3)
- MFAP5 (microfibril associated protein 5)
- MGAT4B (alpha-1,3-mannosyl-glycoprotein 4-beta-N-acetylglucosaminyltransferase B)
- MMP3 (matrix metallopeptidase 3)
- MX1 (MX dynamin like GTPase 1)
- MXI1 (MAX interactor 1, dimerization protein)
- NEAT1 (nuclear paraspeckle assembly transcript 1)
- NONO (non-POU domain containing octamer binding)
- NOP53 (NOP53 ribosome biogenesis factor)
- NPC1 (NPC intracellular cholesterol transporter 1)
- NPDC1 (neural proliferation, differentiation and control 1)
- NPM1 (nucleophosmin 1)
- NR4A2 (nuclear receptor subfamily 4 group A member 2)
- NRN1 (neuritin 1)
- NT5E (5'-nucleotidase ecto)
- NUPR1 (nuclear protein 1, transcriptional regulator)
- OGT (O-linked N-acetylglucosamine (GlcNAc) transferase)
- PABPC4 (poly(A) binding protein cytoplasmic 4)
- PDE4DIP (phosphodiesterase 4D interacting protein)
- PERP (p53 apoptosis effector related to PMP22)
- PGLS (6-phosphogluconolactonase)
- PKD1P1 (polycystin 1, transient receptor potential channel interacting pseudogene 1)
- PLAGL1 (PLAG1 like zinc finger 1)
- PLCB4 (phospholipase C beta 4)
- POLR1D (RNA polymerase I and III subunit D)
- PRAME (PRAME nuclear receptor transcriptional regulator)
- QARS
- RBKS (ribokinase)
- REG1A (regenerating family member 1 alpha)
- RGS10 (regulator of G protein signaling 10)
- RGS20 (regulator of G protein signaling 20)
- RPL22 (ribosomal protein L22)
- RPL36 (ribosomal protein L36)
- RPS2 (ribosomal protein S2)
- RSL1D1 (ribosomal L1 domain containing 1)
- SERPINF1 (serpin family F member 1)
- SKIC3 (SKI3 subunit of superkiller complex)
- SNAI2 (snail family transcriptional repressor 2)
- SNHG32 (small nucleolar RNA host gene 32)
- SOD2 (superoxide dismutase 2)
- SQSTM1 (sequestosome 1)
- TAF1D (TATA-box binding protein associated factor, RNA polymerase I subunit D)
- TCEAL4 (transcription elongation factor A like 4)
- TMEM63A (transmembrane protein 63A)
- TNFRSF14 (TNF receptor superfamily member 14)
- TOMM20 (translocase of outer mitochondrial membrane 20)
- TOX3 (TOX high mobility group box family member 3)
- TPM2 (tropomyosin 2)
- TPP1 (tripeptidyl peptidase 1)
- TPSAB1 (tryptase alpha/beta 1)
- TSC22D1 (TSC22 domain family member 1)
- USE1 (unconventional SNARE in the ER 1)
- UTP14A (UTP14A small subunit processome component)
- VPS13C (vacuolar protein sorting 13 homolog C)
- YBX3 (Y-box binding protein 3)
- ZFAND1 (zinc finger AN1-type containing 1)
- ZNF277 (zinc finger protein 277)

Decreased expression (67):
- PTGDS (prostaglandin D2 synthase)
- HSPA1A (heat shock protein family A (Hsp70) member 1A)
- UCHL1 (ubiquitin C-terminal hydrolase L1)
- HSPA5 (heat shock protein family A (Hsp70) member 5)
- DDIT4 (DNA damage inducible transcript 4)
- MLLT11 (MLLT11 transcription factor 7 cofactor)
- ITGAE (integrin subunit alpha E)
- ARG2 (arginase 2)
- PXDN (peroxidasin)
- RBX1 (ring-box 1)
- PFKFB3 (6-phosphofructo-2-kinase/fructose-2,6-biphosphatase 3)
- PGAM1 (phosphoglycerate mutase 1)
- GUCY1B1 (guanylate cyclase 1 soluble subunit beta 1)
- MEGF9 (multiple EGF like domains 9)
- TACC1 (transforming acidic coiled-coil containing protein 1)
- SQOR (sulfide quinone oxidoreductase)
- LMO2 (LIM domain only 2)
- KIF20A (kinesin family member 20A)
- SELENOP (selenoprotein P)
- TUBG1 (tubulin gamma 1)
- NEFL (neurofilament light chain)
- POLE2 (DNA polymerase epsilon 2, accessory subunit)
- GTSE1 (G2 and S-phase expressed 1)
- NRGN (neurogranin)
- ATAD2 (ATPase family AAA domain containing 2)
- PSMD1 (proteasome 26S subunit, non-ATPase 1)
- LMNB1 (lamin B1)
- ATP6V1D (ATPase H+ transporting V1 subunit D)
- ENPP2 (ectonucleotide pyrophosphatase/phosphodiesterase 2)
- MCUB (mitochondrial calcium uniporter dominant negative subunit beta)
- NES (nestin)
- ALDOC (aldolase, fructose-bisphosphate C)
- CLU (clusterin)
- NCAPH (non-SMC condensin I complex subunit H)
- ATP1B1 (ATPase Na+/K+ transporting subunit beta 1)
- PCCB (propionyl-CoA carboxylase subunit beta)
- CDC25A (cell division cycle 25A)
- EXT1 (exostosin glycosyltransferase 1)
- CCNA2 (cyclin A2)
- ZFP36L1 (ZFP36 like 1 zinc finger CCCH-type)
- TSPAN13 (tetraspanin 13)
- GINS1 (GINS complex subunit 1)
- DLGAP5 (DLG associated protein 5)
- MCM10 (minichromosome maintenance 10 replication initiation factor)
- RGS2 (regulator of G protein signaling 2)
- CCNE2 (cyclin E2)
- PLAT (plasminogen activator, tissue type)
- EFHD1 (EF-hand domain family member D1)
- CSRP2 (cysteine and glycine rich protein 2)
- PODXL (podocalyxin like)
- DHCR24 (24-dehydrocholesterol reductase)
- GSTA1 (glutathione S-transferase alpha 1)
- TNFAIP8 (TNF alpha induced protein 8)
- ALDH1A2 (aldehyde dehydrogenase 1 family member A2)
- FEN1 (flap structure-specific endonuclease 1)
- IDI1 (isopentenyl-diphosphate delta isomerase 1)
- ARHGDIB (Rho GDP dissociation inhibitor beta)
- SPARC (secreted protein acidic and cysteine rich)
- PLOD2 (procollagen-lysine,2-oxoglutarate 5-dioxygenase 2)
- AURKA (aurora kinase A)
- MATN2 (matrilin 2)
- TF (transferrin)
- SELENOT (selenoprotein T)
- S100A4 (S100 calcium binding protein A4)
- H2AX (H2A.X variant histone)
- CCND3 (cyclin D3)
- NUSAP1 (nucleolar and spindle associated protein 1)

Gene set: BRD-A45498368_WYE-125132_A375_24_h_1.11_um
